Organism: Homo sapiens
Source: Harmonizome dataset Carcinogenome Chemical Perturbation Carcinogenicity Signatures
Set type: small molecule perturbation
Association: gene-small molecule perturbation associations by differential expression of gene following small molecule perturbation
Measurement: gene expression by L1000 assay

Increased expression (428):
ADRB2, PPARG, MAP7, RELB, UBQLN2, DYRK3, CHMP6, TIAM1, EPN2, EPHB2, GATA3, ABHD6, DYNLT3, LAGE3, GSTZ1, HLA-DMA, SYNGR3, SNAP25, MYLK, CXCL2, NOTCH1, PNKP, ZNF589, RPL39L, EGF,
SYNE2, ABCC5, AMDHD2, HDGFL3, MYBL2, CCDC92, CHN1, C2CD2, KCNK1, CSK, CIAO3, HERC6, CELA2B, SMIM40, GPER1, TM2D3, MAMLD1, CRTAP, NR3C1, PLCD1, P4HTM, RBMS3, CCL2, MCOLN1, RPP38,
PFKL, AMHR2, E2F2, KCTD11, PDE6G, ADGRE5, SOCS2, VAV3, PDK4, CASP2, PLS1, MCHR1, FSCN2, PRSS2, ULBP2, SHH, SOX21, COL5A3, WDR4, CER1, FANCC, MYO19, COL9A1, IKZF1, APLNR,
SSX5, VGLL4, ZNF365, KANK3, ENTPD7, ALK, AGL, CTSZ, CUZD1, PEX11A, CAPN5, SEC22B, INS, CHAD, GFPT2, TRPS1, PAX1, SGCB, NTRK2, NTN1, INSL6, CLDN14, SPATA17, ADM2, CELA3B,
CHRNA3, FAM107A, MAP3K6, GRIN2D, BARX2, CELA2A, PGPEP1, IRF5, LGI2, NRG2, CDX1, CTRL, PNLIPRP1, CDON, TSPO2, HOXC8, KCND1, SLC22A11, ZBTB35, H1-1, FN3K, RAMP3, GLCE, AIRE, PDE11A,
CHAF1B, HOXB9, APOLD1, CD40, MTA2, EBF2, SIRPG, MEF2B, BLMH, PRAMEF26, MMP3, EFNA4, ADAM11, GRPR, PNLIP, TTC28, GPR173, DIPK2B, SLC75A1, APOL5, CCL1, GNG13, LRRC36, RGS7, DSG3,
GDF5, PRSS58, CSTF2T, SIRT6, THBS4, TMEM74B, MAST2, HROB, CCKAR, TP73, ID1, KLF7, FAM163A, CPA1, CPA2, TMEM168, ADPRH, CAMK1G, GPT, IL22, AARSD1, TMEM176A, NPY4R2, HTR1F, GAP43,
CNGA1, ACSL6, HDAC11, IP6K2, DDX42, FSHR, PFKFB4, KRT36, KCNH4, TEX28, USP22, CYFIP2, CHRM4, ALX4, TRPA1, PDLIM4, TRAIP, IFT56, TNFRSF4, TMEM223, KRT33A, MKNK1, FAM53B, TLR6, OMG,
FBXO2, CLCN6, RAB11FIP2, NTRK1, HACL2, DAPK2, ADIRF, NSG2, LAG3, ETAA1, PALS1, MST1R, CABP5, MTERF3, WDR48, SPRR2B, SPIN2B, RCN3, DAO, ATF6B, THSD7A, CASR, SLC35F6, CLPS, MNMIP1,
SELENBP1, SLC24A4, BAG1, ST6GALNAC4, SEC22A, ADAM30, CEP85, IKBKE, HEYL, MAGEA1, CELA3A, SIGLEC9, B9D1, RASL12, PER1, BRD9, DELE1, GABRB1, SLC16A4, CDH4, ETS2, EXOC3, IL11, SPATA31A3, FAM114A1,
MXRA8, CASKIN2, LCN1, PHEX, SLC38A7, SSX3, CD5, INSL4, TSPYL1, JADE2, MTG1, LMTK1, ACADL, BEGAIN, GLRA2, SHOX, GABRB2, SLCO1C1, HTR3A, WDR11, BTNL2, KCNJ9, PCSK1, TNFAIP6, AQP6,
NEURL1, SOD3, GLP2R, RNF123, LOC107985101, PNMA3, OR2S2, MRLN, REG3A, RGL4, PWP2, PCDHGA5, NMNAT2, POU3F3, PLA2G1B, HOXC5, CACNA1E, SUSD5, NUDT9, AQP4, FXYD7, TOB2, GRB10, SPRR1A, SIPA1L1,
EPB41L3, ZSCAN2, MAPK7, PAQR5, AQP1, WDR62, CCN4, CDHR5, PEX12, KCNJ15, LRRTM2, ONECUT2, CA10, PSMB8, SNED1, KCNJ10, ARHGAP19, PEAK1, RGSL1, ZNF507, PTGIR, PPIP5K1, FNDC3A, GJA3, SPMAP2,
CHEK2, KCNC1, PCOLCE2, RAD54L2, ACO1, TTC3, OR7A17, GP6, RYR1, GABRQ, GOLIM4, PNLIPRP2, S100A3, PHKG1, CBX2, GFOD2, FBXO3, KRT9, IQSEC3, BCL3, SPIB, OR10H3, YIPF2, TRAF1, LMF2,
MYC, RASIP1, LTBP1, LOC128966622, VPS50, ECI2, TAF15, DGKQ, ZC2HC1A, PHOX2A, TNFRSF9, NKX2-5, ZBTB5, PLD2, OVOL1, SYN1, LRRC3, ARB2A, EDN2, ZNF302, JPH3, KCNIP2, WASF3, ORMDL2, PKLR,
TFDP3, NPIPB6, SCN10A, CCRL2, AURKC, COQ8B, PPCDC, TCIM, ABLIM1, ANGPTL7, CACNA1F, RUNDC3A, TTC21B, RXYLT1, LYPLA2, OSBPL7, KIAA0232, CYP2F1, CCT8L2, RRAS, KRTAP5-3, CLCN2, PSPN, KCNQ4, ACADM,
MFAP3, CRHR2, THG1L, HNF4G, APOBEC2, GP2, CHRND, ACR, LRRC49, SH2D3C, SDC2, PCDHGA3, GOLGA6B, LIPC, EEIG1, TCN2, GALNT8, PRKCE, FLOT2, ZFP91, KCNA1, AMH, WRAP53, GPR17, AHI1,
WDR6, POLD1, AFG3L2

Decreased expression (162):
HSD17B11, KDM3A, DNAJA3, SLC7A5, TRIB3, GDF15, CHMP4B, DNM1L, CCNB1, IARS2, ADI1, PCNA, PEG10, IDH1, TSPAN4, TLE1, COG7, DHRS7, PUF60, PPP2R3C, FAIM, RFC2, CNDP2, YTHDF1, TUBB6,
DUSP6, LSM5, PCCB, TIMM9, MRPS2, ENOPH1, DSG2, SLC25A13, DERA, GNA11, CDC20, YARS2, SLC5A6, ITFG1, SEPHS2, PAM16, CCDC86, HMG20B, CAB39, YME1L1, HEXB, SCAND1, PTDSS2, ISOC1, TARBP1,
PAK1IP1, PTPRK, OSTM1, ANXA4, EIF3I, LYPLA1, THAP11, TRAPPC6A, ASAH1, NUP42, TES, CLEC11A, EIF3CL, CCNB2, RAB38, DNAJC13, CRK, AKIP1, CUL1, OGFOD1, DDOST, SPAG4, RIC8A, EPCAM, RPS6KB1,
PKIG, C2CD5, PLOD1, MNT, THOP1, KRT8, PPID, CHCHD2, MEAF6, FLNA, EMC8, TRAPPC3, ITGA4, BFAR, ETV5, TYR, MRPL23, SCRIB, ZC3H12A, ZNF593, ALDH9A1, HPS5, CEP170B, TNFRSF21, LY6E,
SUMF2, TIGAR, HLA-E, HTATSF1, CAPN3, NAGPA, RBM34, COG2, WDR12, MOSPD1, ITGAM, EGLN1, GLRX2, RNF187, GUSB, ADGRA2, SPATS2, PPL, CHEK1, CCNB1IP1, HIRIP3, ATM, FCER1G, PLAAT4, CITED2,
RBM15, RNF167, TOR1A, CCL20, TIMCC, MRPS15, TRIAP1, MAGT1, DNAAF5, MRTO4, GSAP, MLANA, LGALS3BP, ALDH7A1, PLCXD1, ZNF706, HOOK3, POLR3E, INSIG1, SLC2A14, GNAS, MS4A3, MORC2, RNPEP, GNS,
TRIM68, TBC1D8, SH3GL1, TTC13, ACTMAP, FOS, ST3GAL5, APOE, MGRN1, INHBE, HMOX2, GTF3A

Gene list: CRCGN014_HEPG2_24H:A07
2,4,5-trichlorophenoxyacetic acid 40.0 um perturbation at 24 h in HEPG2 (Carcinogenome)
